# PLX-4720

Organism: Homo sapiens
Source: Enrichr library LINCS L1000 Chem Pert Consensus Sigs
Set type: genes differentially expressed after treatment with a drug or compound
Resource: https://maayanlab.cloud/sigcom-lincs/#/Download

Up-regulated or higher (244):
ABCE1 ADAMTS1 ADD3 ADO ADORA2B ADSL AGPAT5 AKAP12 ALDH1A2 ALDH1A3 ALOX5 AMIGO2 ANO1 ANXA3 AP1S2 APOLD1 AREG ASAP2 ASNS ASPH ASPN ATF1 ATXN1 AXL BABAM2
BID BOP1 BTBD3 BUB3 CCND1 CD200 CDH2 CDH6 CEMIP CEP170 CHAC1 CHST2 CIRBP CKAP4 CLEC11A CNIH1 COL1A2 COL3A1 COL5A2 COL6A1 COL6A3 CREB1 CSGALNACT1 CXCL1 CXCL3
CYBA DDX10 DDX21 DEFA5 DEFA6 DLC1 DUSP4 DUSP6 EEF1E1 EGR1 EGR2 EGR3 EHF EIF4EBP1 EIF5A ELK3 ELP5 EREG EVI2A EXOSC4 EXOSC8 F2RL1 FAM216A FAM3C FAM86B1
FHL2 FIS1 FJX1 FKBP10 FOSB FOSL1 FUT8 FXYD5 G0S2 GALE GALNT7 GLIPR1 GPR183 GPX1 GREM1 GRIA2 GSDME GUCY1A1 HBEGF HDDC2 HIRA HMGA2 HOMER1 IFRD2 IL1A
IL1B IL20RA IMPDH2 INHBA INPP4B ITGA4 ITGA6 ITM2A JUN KIT KRT18 LAMA3 LAMC2 LAMP5 LCMT2 LDHB LEF1 LIF LMO2 LPAR1 LPXN LRIG1 LRRC17 LSM6 LSM7
LTBP3 LXN MAPK13 MDK MEF2C MET MGP MOCOS MRPL23 MRPL33 MTHFD2 MYB MYC MYH10 NAV3 NELL1 NETO2 NHP2 NID2 NOC3L NOP16 NOP56 NPAS2 NPM3 NRIP1
NRP1 NT5E NXT1 OLFM4 OXTR PALLD PCK2 PDLIM3 PDP1 PDZRN3 PHGDH PHLDA1 PHLDA2 PIK3R1 PLAC8 PLAT PLAUR PLBD1 PLCB1 PLCE1 PLPP2 PNO1 POLR2I POSTN PPARG
PPP2R3C PRNP PROM1 PRR7 PSAT1 PTPRD PYCR1 QPCT RAB11FIP2 RBP1 RCAN1 RGS4 RHOBTB3 RIOX2 RNF167 RRM2 RRS1 RUNX1 S100P SACS SATB2 SCG5 SEMA3A SEMA5A SFRP1
SH3YL1 SHMT2 SLC38A1 SLC39A4 SLC7A1 SLC7A11 SMAGP SMOX SMURF2 SNAPC5 SOX11 SOX4 SPRED2 SPRY1 SPRY2 SPRY4 SRPX STEAP1 STMN4 SVIL SYT1 TFF1 TFPI2 TGFA TGFBI
TIAM1 TIMM8B TIMM9 TLE4 TMEM230 TNFAIP6 TPBG TPPP3 TRAPPC12 TRIB2 TRIM44 TRIOBP TSEN2 TTC19 VCAN WWTR1 XPNPEP1 XPOT ZBTB38

Down-regulated or lower (245):
ABCC5, ABHD4, ACACA, ACAT2, ACKR3, ACLY, ACSL1, ACSL3, ADIPOR2, ADRB2, AK4, AKR1B10, AKR1C1, AKR1C2, ALDOA, ALOX15B, ANG, ANKRD10, AQP1, ATP2A3, ATP6V0C, ATP6V0D1, ATP6V1H, BACE2, BAG3,
BHMT2, BLNK, BNIP3, CALCA, CCNG2, CDKN1A, CDO1, CEACAM7, CERS4, CFB, CGA, CHEK2, CHI3L1, CIAO3, CLDN10, CLU, COBLL1, CP, CPE, CPS1, CRISP3, CRP, CRYAB, CSRP1, CSTB,
CTNND1, CXCL10, CYB5A, CYP1B1, CYP51A1, DBI, DCXR, DEFB1, DEPP1, DHCR24, DHCR7, DIO1, DMD, DNAJA1, DNAJA3, DNAJB1, DNAJB2, DNAJC6, DUSP3, EBP, EFNA1, EIF1AY, ENPP2, ERG28, ETNPPL,
EZR, FADS2, FADS3, FAM117A, FAM53B, FASN, FDFT1, FDPS, FGA, FGB, FGFR3, FGG, FGL1, FNBP1, FTH1, GABARAPL1, GABRE, GADD45B, GC, GCH1, GDPD5, GLUL, GMPR, GPNMB, GPR143,
GPX3, GRN, GSTA1, HBP1, HECTD3, HERC5, HMGCS1, HMOX1, HOPX, HSD17B7, HSP90AA1, HSPA1A, HSPA6, HSPA8, HSPB1, HSPB8, ID2, IDH2, IDI1, IFI27, IFI30, IFIH1, IFIT2, IFIT3, IGFBP3,
IL17RB, IL1RN, IL32, IMPA2, INSIG1, IRS2, JUP, KLHL21, KLK11, KRT14, KRT15, KRT16, KRT17, KRT5, L1CAM, LAP3, LBP, LPIN1, LSS, LYPD3, MAFB, MARCO, MGST3, MS4A1, MSMB,
MSMO1, MYBL1, NAPA, NARF, NDRG1, NEFH, NEU1, NFATC3, NHERF1, NOTCH1, NSDHL, NUPR1, OASL, OPTN, ORM1, OSER1, PCK1, PDLIM1, PDZK1IP1, PEG10, PGF, PGRMC2, PLA2G2A, PLEK, PLOD2,
PPL, PRDX1, PSMF1, QPRT, RAB9A, RARRES2, RBBP7, RBPMS, RHOB, RPS4Y1, RRAGC, RSRP1, RUNX3, RXRA, S100A10, S100A8, S100A9, SARAF, SC5D, SCD, SCML1, SCML2, SCPEP1, SDCBP, SELENOP,
SERPINA6, SERPING1, SHMT1, SLC1A1, SLC1A3, SLC25A1, SLC2A1, SLC2A6, SLC46A3, SLC6A8, SNX11, SOD1, SOD2, SPIB, SPP1, SQLE, SQSTM1, ST6GAL1, STAP1, STK26, STX3, STX7, STXBP1, SWAP70, TARP,
TENT5A, TF, TM4SF4, TMBIM1, TMBIM6, TMEM140, TMSB15A, TMT1A, TNFSF10, TOB1, TPP1, TPSAB1, TPSB2, TSC22D3, TTR, TUBA4A, TUFT1, UGT2B4, VAV3, WFDC1
